# Cysteamine (hydrochloride)_RPMI-7951

Organism: Homo sapiens
Source: Harmonizome dataset Tahoe Therapeutics Tahoe 100M Perturbation Atlas
Set type: drug perturbation
Association: gene-drug perturbation associations by differential expression of gene following drug perturbation
Measurement: gene expression by RNA-seq

Cysteamine (hydrochloride) perturbation in RPMI-7951 cell line (Tahoe Therapeutics)

Increased expression (100):
- HLA-B (major histocompatibility complex, class I, B)
- COL6A2 (collagen type VI alpha 2 chain)
- COL6A1 (collagen type VI alpha 1 chain)
- TGFBI (transforming growth factor beta induced)
- ITPR1 (inositol 1,4,5-trisphosphate receptor type 1)
- IGFBP3 (insulin like growth factor binding protein 3)
- SLC6A6 (solute carrier family 6 member 6)
- COL7A1 (collagen type VII alpha 1 chain)
- COL5A1 (collagen type V alpha 1 chain)
- HLA-A (major histocompatibility complex, class I, A)
- KCNMA1 (potassium calcium-activated channel subfamily M alpha 1)
- LRRFIP1 (LRR binding FLII interacting protein 1)
- PSD3 (pleckstrin and Sec7 domain containing 3)
- FTH1 (ferritin heavy chain 1)
- MMP2 (matrix metallopeptidase 2)
- CEMIP (cell migration inducing hyaluronidase 1)
- JARID2 (jumonji and AT-rich interaction domain containing 2)
- TMEM178B (transmembrane protein 178B)
- SMAD3 (SMAD family member 3)
- STC1 (stanniocalcin 1)
- NAV1 (neuron navigator 1)
- FAM20C (FAM20C golgi associated secretory pathway kinase)
- PLEKHA4 (pleckstrin homology domain containing A4)
- NFATC2 (nuclear factor of activated T cells 2)
- VEGFA (vascular endothelial growth factor A)
- PALM2AKAP2 (PALM2 and AKAP2 fusion)
- LOXL2 (lysyl oxidase like 2)
- B2M (beta-2-microglobulin)
- ECE1 (endothelin converting enzyme 1)
- EML5 (EMAP like 5)
- ITGA5 (integrin subunit alpha 5)
- MAGI2 (membrane associated guanylate kinase, WW and PDZ domain containing 2)
- IFI44L (interferon induced protein 44 like)
- ANGPTL4 (angiopoietin like 4)
- TENT5A (terminal nucleotidyltransferase 5A)
- PPP1R15A (protein phosphatase 1 regulatory subunit 15A)
- SPTBN1 (spectrin beta, non-erythrocytic 1)
- SPARC (secreted protein acidic and cysteine rich)
- MTSS1 (MTSS I-BAR domain containing 1)
- PLEC (plectin)
- COL5A3 (collagen type V alpha 3 chain)
- TGM2 (transglutaminase 2)
- SVIL (supervillin)
- RABGEF1 (RAB guanine nucleotide exchange factor 1)
- CADM1 (cell adhesion molecule 1)
- NRP1 (neuropilin 1)
- HIVEP2 (HIVEP zinc finger 2)
- PCBP3 (poly(rC) binding protein 3)
- WWTR1 (WW domain containing transcription regulator 1)
- H1-0 (H1.0 linker histone)
- AGAP1 (ArfGAP with GTPase domain, ankyrin repeat and PH domain 1)
- SEPTIN9 (septin 9)
- HPCAL1 (hippocalcin like 1)
- SFTPA2 (surfactant protein A2)
- DIP2C (DIP2 acetate--CoA ligase C (putative))
- PITPNC1 (phosphatidylinositol transfer protein cytoplasmic 1)
- NPAS2 (neuronal PAS domain protein 2)
- MCL1 (MCL1 apoptosis regulator, BCL2 family member)
- APCDD1L (APC down-regulated 1 like)
- GRB10 (growth factor receptor bound protein 10)
- RPS6 (ribosomal protein S6)
- TRIO (trio Rho guanine nucleotide exchange factor)
- HSPA8 (heat shock protein family A (Hsp70) member 8)
- GNB1 (G protein subunit beta 1)
- EGR1 (early growth response 1)
- LOC112694756 (uncharaterized LOC112694756)
- IFI6 (interferon alpha inducible protein 6)
- LHFPL2 (LHFPL tetraspan subfamily member 2)
- ZMIZ1 (zinc finger MIZ-type containing 1)
- AGRN (agrin)
- HELZ2 (helicase with zinc finger 2)
- COL4A1 (collagen type IV alpha 1 chain)
- SQSTM1 (sequestosome 1)
- HMGA2 (high mobility group AT-hook 2)
- KPNA4 (karyopherin subunit alpha 4)
- ATP13A3 (ATPase 13A3)
- FAT1 (FAT atypical cadherin 1)
- NRIP1 (nuclear receptor interacting protein 1)
- MX2 (MX dynamin like GTPase 2)
- HDAC9 (histone deacetylase 9)
- ITGA3 (integrin subunit alpha 3)
- APLP2 (amyloid beta precursor like protein 2)
- PARP14 (poly(ADP-ribose) polymerase family member 14)
- C1D (C1D nuclear receptor corepressor)
- PLD3 (phospholipase D family member 3)
- LGALS3BP (galectin 3 binding protein)
- FGFR1 (fibroblast growth factor receptor 1)
- RPL28 (ribosomal protein L28)
- FHIT (fragile histidine triad diadenosine triphosphatase)
- PFKFB3 (6-phosphofructo-2-kinase/fructose-2,6-biphosphatase 3)
- APP (amyloid beta precursor protein)
- RNF213 (ring finger protein 213)
- IGF2BP2 (insulin like growth factor 2 mRNA binding protein 2)
- LOC102724023 (glutamine amidotransferase class 1 domain containing 3B)
- CAMTA1 (calmodulin binding transcription activator 1)
- HERC4 (HECT and RLD domain containing E3 ubiquitin protein ligase 4)
- DHRS3 (dehydrogenase/reductase 3)
- HLA-E (major histocompatibility complex, class I, E)
- STK10 (serine/threonine kinase 10)
- AEBP1 (AE binding protein 1)

Decreased expression (100):
- VIM (vimentin)
- HSPA5 (heat shock protein family A (Hsp70) member 5)
- ITGB1 (integrin subunit beta 1)
- TMSB10 (thymosin beta 10)
- NDRG1 (N-myc downstream regulated 1)
- PTMA (prothymosin alpha)
- CENPF (centromere protein F)
- PKM (pyruvate kinase M1/2)
- PGK1 (phosphoglycerate kinase 1)
- HSP90B1 (heat shock protein 90 beta family member 1)
- TIMP3 (TIMP metallopeptidase inhibitor 3)
- ZNF292 (zinc finger protein 292)
- CALM2 (calmodulin 2)
- ANLN (anillin, actin binding protein)
- TOP2A (DNA topoisomerase II alpha)
- KDM3A (lysine demethylase 3A)
- TFPI2 (tissue factor pathway inhibitor 2)
- RBM39 (RNA binding motif protein 39)
- SMC4 (structural maintenance of chromosomes 4)
- SEPTIN7 (septin 7)
- TPX2 (TPX2 microtubule nucleation factor)
- THBS1 (thrombospondin 1)
- MKI67 (marker of proliferation Ki-67)
- FTL (ferritin light chain)
- CXCL8 (C-X-C motif chemokine ligand 8)
- FNDC3B (fibronectin type III domain containing 3B)
- GOLGA4 (golgin A4)
- HNRNPA2B1 (heterogeneous nuclear ribonucleoprotein A2/B1)
- HIF1A (hypoxia inducible factor 1 subunit alpha)
- NAMPT (nicotinamide phosphoribosyltransferase)
- HNRNPU (heterogeneous nuclear ribonucleoprotein U)
- YWHAZ (tyrosine 3-monooxygenase/tryptophan 5-monooxygenase activation protein zeta)
- ZEB1 (zinc finger E-box binding homeobox 1)
- RRBP1 (ribosome binding protein 1)
- UBR5 (ubiquitin protein ligase E3 component n-recognin 5)
- NUCKS1 (nuclear casein kinase and cyclin dependent kinase substrate 1)
- PTPN14 (protein tyrosine phosphatase non-receptor type 14)
- DIAPH3 (diaphanous related formin 3)
- RAD21 (RAD21 cohesin complex component)
- CALD1 (caldesmon 1)
- XPO1 (exportin 1)
- RBMS3 (RNA binding motif single stranded interacting protein 3)
- IER3 (immediate early response 3)
- HMGB2 (high mobility group box 2)
- RBPJ (recombination signal binding protein for immunoglobulin kappa J region)
- MORF4L2 (mortality factor 4 like 2)
- FKBP1A (FKBP prolyl isomerase 1A)
- TFG (trafficking from ER to golgi regulator)
- POTEF (POTE ankyrin domain family member F)
- SPAG9 (sperm associated antigen 9)
- KMT2E (lysine methyltransferase 2E (inactive))
- PNRC1 (proline rich nuclear receptor coactivator 1)
- CLTC (clathrin heavy chain)
- GARS1 (glycyl-tRNA synthetase 1)
- RPS24 (ribosomal protein S24)
- SGO2 (shugoshin 2)
- ZMYND8 (zinc finger MYND-type containing 8)
- MATR3 (matrin 3)
- SEC24D (SEC24 homolog D, COPII component)
- NPM1 (nucleophosmin 1)
- SLC25A36 (solute carrier family 25 member 36)
- ACTR2 (actin related protein 2)
- CENPE (centromere protein E)
- TMEM263 (transmembrane protein 263)
- MAP3K2 (mitogen-activated protein kinase kinase kinase 2)
- MAP4K4 (mitogen-activated protein kinase kinase kinase kinase 4)
- INPP4B (inositol polyphosphate-4-phosphatase type II B)
- CBX3 (chromobox 3)
- EYA1 (EYA transcriptional coactivator and phosphatase 1)
- PSMD14 (proteasome 26S subunit, non-ATPase 14)
- RYBP (RING1 and YY1 binding protein)
- COPB2 (coat protein complex I subunit beta 2)
- ECT2 (epithelial cell transforming 2)
- AP3B1 (adaptor related protein complex 3 subunit beta 1)
- INHBA (inhibin subunit beta A)
- KIF4A (kinesin family member 4A)
- CKAP5 (cytoskeleton associated protein 5)
- CKAP2 (cytoskeleton associated protein 2)
- QKI (QKI, KH domain containing RNA binding)
- RSRC1 (arginine and serine rich coiled-coil 1)
- CDH13 (cadherin 13)
- CLINT1 (clathrin interactor 1)
- EIF4G2 (eukaryotic translation initiation factor 4 gamma 2)
- SF3B2 (splicing factor 3b subunit 2)
- PDE4D (phosphodiesterase 4D)
- GNAS (GNAS complex locus)
- HSP90AA1 (heat shock protein 90 alpha family class A member 1)
- ERO1A (endoplasmic reticulum oxidoreductase 1 alpha)
- FAM162A (family with sequence similarity 162 member A)
- RAB2A (RAB2A, member RAS oncogene family)
- ARL6IP1 (ARL6 interacting reticulophagy regulator 1)
- HNRNPK (heterogeneous nuclear ribonucleoprotein K)
- TOP2B (DNA topoisomerase II beta)
- TAX1BP1 (Tax1 binding protein 1)
- FN1 (fibronectin 1)
- ITGA1 (integrin subunit alpha 1)
- TPM4 (tropomyosin 4)
- TKT (transketolase)
- NUSAP1 (nucleolar and spindle associated protein 1)
- DLG1 (discs large MAGUK scaffold protein 1)
